# CPD001 PC3 24H-pyrimethamine-10.0

Organism: Homo sapiens
Source: Enrichr library LINCS L1000 Chem Pert
Set type: genes differentially expressed after treatment with a drug or compound
Resource: https://clue.io/

Up-regulated or higher (50):
- GALR2 (galanin receptor 2)
- APOA1 (apolipoprotein A1)
- CLIP1 (CAP-Gly domain containing linker protein 1)
- PSMG1 (proteasome assembly chaperone 1)
- RAB27A (RAB27A, member RAS oncogene family)
- PNLIPRP2 (pancreatic lipase related protein 2 (gene/pseudogene))
- PMPCA (peptidase, mitochondrial processing subunit alpha)
- KBTBD2 (kelch repeat and BTB domain containing 2)
- HLA-DRA (major histocompatibility complex, class II, DR alpha)
- CCND2 (cyclin D2)
- ARL2BP (ARF like GTPase 2 binding protein)
- NRP2 (neuropilin 2)
- HAB1
- TAF1D (TATA-box binding protein associated factor, RNA polymerase I subunit D)
- TM4SF1 (transmembrane 4 L six family member 1)
- EDA (ectodysplasin A)
- NOSIP (nitric oxide synthase interacting protein)
- TRAPPC3 (trafficking protein particle complex subunit 3)
- CEP72 (centrosomal protein 72)
- DUSP22 (dual specificity phosphatase 22)
- FBXW10B (F-box and WD repeat domain containing 10B)
- APMAP (adipocyte plasma membrane associated protein)
- PMP22 (peripheral myelin protein 22)
- BCR (BCR activator of RhoGEF and GTPase)
- EHD1 (EH domain containing 1)
- NPAS1 (neuronal PAS domain protein 1)
- NR2F6 (nuclear receptor subfamily 2 group F member 6)
- APBA1 (amyloid beta precursor protein binding family A member 1)
- NPBWR2 (neuropeptides B and W receptor 2)
- AOX1 (aldehyde oxidase 1)
- CA4 (carbonic anhydrase 4)
- IL22RA1 (interleukin 22 receptor subunit alpha 1)
- RARB (retinoic acid receptor beta)
- LMF2 (lipase maturation factor 2)
- IGHA1 (immunoglobulin heavy constant alpha 1)
- ADRA2A (adrenoceptor alpha 2A)
- ASB4 (ankyrin repeat and SOCS box containing 4)
- AP1M2 (adaptor related protein complex 1 subunit mu 2)
- EPS8 (EGFR pathway substrate 8, signaling adaptor)
- TPI1 (triosephosphate isomerase 1)
- NPM1 (nucleophosmin 1)
- GDI2 (GDP dissociation inhibitor 2)
- ST3GAL6 (ST3 beta-galactoside alpha-2,3-sialyltransferase 6)
- KLHL35 (kelch like family member 35)
- APAF1 (apoptotic peptidase activating factor 1)
- IL13RA1 (interleukin 13 receptor subunit alpha 1)
- NNT (nicotinamide nucleotide transhydrogenase)
- APOD (apolipoprotein D)
- GM2A (ganglioside GM2 activator)
- ITGB3 (integrin subunit beta 3)

Down-regulated or lower (30):
ACAA2, ANXA9, ARHGDIA, ARL3, ASB1, ATP2B2, BAIAP2, CDV3, CHRNA3, CHRNA5, CIZ1, CLTA, COPZ1, DAXX, DNAJC7, EPHB1, HRH4, IL17RC, IL6ST, ITCH, ITGB5, LAMB4, NIPSNAP1, OXCT1, PLEKHM1,
PLSCR2, PLSCR4, RPN1, STAMBP, TMT1A
